Organism: Homo sapiens
Source: Enrichr library LINCS L1000 Chem Pert
Set type: genes differentially expressed after treatment with a drug or compound
Resource: https://clue.io/

Up-regulated or higher (115):
- ABI2 (abl interactor 2)
- ACKR4 (atypical chemokine receptor 4)
- ACO2 (aconitase 2)
- ADCYAP1 (adenylate cyclase activating polypeptide 1)
- ADRA1D (adrenoceptor alpha 1D)
- AKAP7 (A-kinase anchoring protein 7)
- AKAP8L (A-kinase anchoring protein 8 like)
- AKR7A2 (aldo-keto reductase family 7 member A2)
- ALDH3A2 (aldehyde dehydrogenase 3 family member A2)
- AMDHD2 (amidohydrolase domain containing 2)
- ANKRD26 (ankyrin repeat domain 26)
- APBB2 (amyloid beta precursor protein binding family B member 2)
- APOBEC3A (apolipoprotein B mRNA editing enzyme catalytic subunit 3A)
- ARHGAP28 (Rho GTPase activating protein 28)
- ATP6V0A2 (ATPase H+ transporting V0 subunit a2)
- ATP6V0E1 (ATPase H+ transporting V0 subunit e1)
- BABAM2 (BRISC and BRCA1 A complex member 2)
- BAP1 (BRCA1 associated deubiquitinase 1)
- BAX (BCL2 associated X, apoptosis regulator)
- BAZ2A (bromodomain adjacent to zinc finger domain 2A)
- BCL7C (BAF chromatin remodeling complex subunit BCL7C)
- C2orf68 (chromosome 2 open reading frame 68)
- CA12 (carbonic anhydrase 12)
- CACNA1D (calcium voltage-gated channel subunit alpha1 D)
- CALM1 (calmodulin 1)
- CALU (calumenin)
- CAMK2B (calcium/calmodulin dependent protein kinase II beta)
- CAPN10 (calpain 10)
- CBFA2T2 (CBFA2/RUNX1 partner transcriptional co-repressor 2)
- CCNA2 (cyclin A2)
- CCND2 (cyclin D2)
- CCT6A (chaperonin containing TCP1 subunit 6A)
- CDS2 (CDP-diacylglycerol synthase 2)
- CEBPD (CCAAT enhancer binding protein delta)
- CEP104 (centrosomal protein 104)
- CFH (complement factor H)
- CGA (glycoprotein hormones, alpha polypeptide)
- CHRDL1 (chordin like 1)
- CIZ1 (CDKN1A interacting zinc finger protein 1)
- CLASP2 (cytoplasmic linker associated protein 2)
- CLCN7 (Cl-/H+ antiporter 7)
- CLEC4A (C-type lectin domain family 4 member A)
- CLPX (caseinolytic mitochondrial matrix peptidase chaperone subunit X)
- CLTA (clathrin light chain A)
- COL1A1 (collagen type I alpha 1 chain)
- COPS7B (COP9 signalosome subunit 7B)
- COPS8 (COP9 signalosome subunit 8)
- CPLX2 (complexin 2)
- CRH (corticotropin releasing hormone)
- CUL5 (cullin 5)
- CYP1A2 (cytochrome P450 family 1 subfamily A member 2)
- DLGAP4 (DLG associated protein 4)
- DPM2 (dolichyl-phosphate mannosyltransferase subunit 2, regulatory)
- DRD1 (dopamine receptor D1)
- DST (dystonin)
- DSTNP2 (DSTN pseudogene 2)
- DYRK2 (dual specificity tyrosine phosphorylation regulated kinase 2)
- EDA (ectodysplasin A)
- EDAR (ectodysplasin A receptor)
- EI24 (EI24 autophagy associated transmembrane protein)
- EIF3A (eukaryotic translation initiation factor 3 subunit A)
- ELK1 (ETS transcription factor ELK1)
- ELP4 (elongator acetyltransferase complex subunit 4)
- EP400 (E1A binding protein p400)
- EPOR (erythropoietin receptor)
- ETV2 (ETS variant transcription factor 2)
- FAM174C (family with sequence similarity 174 member C)
- FAM234B (family with sequence similarity 234 member B)
- FAM53C (family with sequence similarity 53 member C)
- FGA (fibrinogen alpha chain)
- FGF12 (fibroblast growth factor 12)
- FOSL2 (FOS like 2, AP-1 transcription factor subunit)
- FRS2 (fibroblast growth factor receptor substrate 2)
- FZD9 (frizzled class receptor 9)
- GHR (growth hormone receptor)
- GNAI3 (G protein subunit alpha i3)
- GNB5 (G protein subunit beta 5)
- GUCY1B2 (guanylate cyclase 1 soluble subunit beta 2 (pseudogene))
- GZMH (granzyme H)
- H2AX (H2A.X variant histone)
- HCCS (holocytochrome c synthase)
- HECA (HECA ribonucleoprotein granule regulator)
- HIGD1B (HIG1 hypoxia inducible domain family member 1B)
- HIGD2A (HIG1 hypoxia inducible domain family member 2A)
- IDE (insulin degrading enzyme)
- IGHM (immunoglobulin heavy constant mu)
- ITGAE (integrin subunit alpha E)
- KANSL1L (KAT8 regulatory NSL complex subunit 1 like)
- LINC03124 (long independently transcribed non-coding RNA 3124)
- NAXD (NAD(P)HX dehydratase)
- NOTCH1 (notch receptor 1)
- NOX4 (NADPH oxidase 4)
- P2RY2 (purinergic receptor P2Y2)
- PACSIN3 (protein kinase C and casein kinase substrate in neurons 3)
- PARD3 (par-3 family cell polarity regulator)
- PKP3 (plakophilin 3)
- PLGRKT (plasminogen receptor with a C-terminal lysine)
- PLPBP (pyridoxal phosphate binding protein)
- PNP (purine nucleoside phosphorylase)
- PPP1R14D (protein phosphatase 1 regulatory inhibitor subunit 14D)
- PTBP2 (polypyrimidine tract binding protein 2)
- PTK2B (protein tyrosine kinase 2 beta)
- RBCK1 (RANBP2-type and C3HC4-type zinc finger containing 1)
- RTN3 (reticulon 3)
- SKIC8 (SKI8 subunit of superkiller complex)
- SYNE2 (spectrin repeat containing nuclear envelope protein 2)
- SYNGR3 (synaptogyrin 3)
- TAF1A (TATA-box binding protein associated factor, RNA polymerase I subunit A)
- TAX1BP1 (Tax1 binding protein 1)
- TFAP2A (transcription factor AP-2 alpha)
- TRIM13 (tripartite motif containing 13)
- UBL4A (ubiquitin like 4A)
- VCAM1 (vascular cell adhesion molecule 1)
- VCL (vinculin)
- VWA7 (von Willebrand factor A domain containing 7)

Down-regulated or lower (209):
AAK1, ABCA6, ABHD2, ACSBG1, ACTB, ACTR3, ACTR5, ADAM5, ADAMTS9, ADCY1, ADGRA2, ADGRE3, AKR1C1, AKT1, ALOX12, ALOX12B, ALX3, AMBRA1, AMD1, AMH, ANKHD1, ANKLE2, ANKRD12, ANO10, APAF1,
APPBP2, AQP1, ARAP3, ARHGAP25, ARHGAP26, ARHGEF40, ARL1, ARMC9, ARSB, ASNS, ASTN1, ATP1A1, ATP2C1, ATP6V1A, ATP6V1D, ATP8B4, AURKA, AXIN1, BAD, BBIP1, BCL2L10, BCL6, BCR, BICD2, C7,
CACNG1, CAD, CBS, CCL5, CCT5, CD209, CD36, CD47, CDC16, CDC27, CDC42EP2, CDC42EP3, CDH18, CDKL5, CDKN2D, CDV3, CES3, CHD9, CHMP1B, CHRNA4, CHST3, CIAO3, CLK4, CLU, CNOT4,
COBLL1, COL10A1, COL11A1, COL16A1, COL5A1, COMMD8, COX5B, CTBS, CTDP1, CTDSP1, CYTH1, DBN1, DCAKD, DDOST, DDX18, DDX28, DEGS1, DPP6, DSC3, DSCC1, DUSP3, DVL2, E2F3, EHMT1, EIF3M,
EIF4EBP1, EMC7, EPHA4, ETF1, F11R, FAM149B1, FAM50A, FBN1, FHL1, FKBP1A, FOLH1, FRAT1, FRAT2, FTCD, FUBP1, FUT2, FXYD3, FXYD7, GABRG2, GAS7, GATA1, GATA3, GDF2, GFI1B, GIP,
GK, GMIP, GNAS, GORASP2, GPAA1, GPATCH1, GPD2, GPM6A, GPX7, GRIA3, GTF2A1, GTPBP4, GUCY1A2, H2AC4, H2AC6, H2AC8, HAMP, HLA-DMA, HLF, HLTF, HOMER3, HS6ST1, IARS2, IFNA2, IKBKE,
IL1B, IPO9, JPT2, KCND3, KCNJ12, KCNK15, KCTD12, KHDC4, KIF14, LAGE3, LINC01565, LSR, MACF1, MBTPS1, MIA2, NENF, NIPSNAP1, NPEPL1, NRP1, PAICS, PDE4DIP, PHKB, PKLR, PRKCH, PRPF18,
PTPRC, PUF60, PXN, REEP4, RFX5, RNF128, RPA1, RREB1, RRP1B, SACK1E, SGF29, SH3BP5, SHB, SHLD2, SMNDC1, SOX11, SPDL1, STAT5B, TAFAZZIN, TCERG1, TFAP2A, THAP11, TIMM17B, TOX4, TPD52L2,
TRAM2, UBE3C, UTP25, WNT6, XBP1, ZNF148, ZRSR2, ZSCAN12, ZYX

Gene list: CPC006 HCC515 24H-tg101348-11.1
